Gene list: Single-Cell Igg Memory Spleen GSE139836 1
Species: Mus musculus
Database: Enrichr library RNAseq Automatic GEO Signatures Mouse
Study: GSE139836
Set type: genes differentially expressed between conditions of a GEO RNA-seq study

Up-regulated or higher (250):
Capsl, Prune1, GM10718, Cdc25b, Tal1, Snrpg, Fcgr3, Tmem160, Plk2, Acadm, Plekha6, Serinc3, Adam1a, Ckap4, Sun1, Tektip1, C130050O18Rik, Dnah12, Usp53, Otos, Pde2a, Gm9311, Cdkn1a, Pithd1, Srms,
Ass1, Syt1, Irf2, Slc46a2, Dusp3, Rpl38, 4933406P04Rik, H1f3, S100a10, Atox1, Ccne1, Gm13285, Ffar3, Kctd14, Hp1bp3, Cox7c, Tfdp2, Orm1, Svil, Rps29, Fam193b, S100a4, Rps28, Pls3, Emp2,
Sspn, Stat4, Pcsk9, B4galt6, Smim5, Slc25a33, Wasf2, Rpl36, Id1, Mx1, Rap1gap2, Ndufb4, Exosc6, Xlr3c, Polr2m, Rhoc, Rpl36-ps8, Ankrd37, S100a6, Abcg1, Rtl5, Nap1l5, Rps12-ps3, Rps23, Abca1,
Muc20, Gm6123, Trim24, Ogfod3, Clec4a1, Cd177, Igkv4-91, Ctse, Pmaip1, Paqr9, Abca3, Gna15, Sec62, Scml4, Gm21451, S100a13, Zfp729b, Rabac1, Zfyve9, Ddi2, H2bc12, Igkv15-103, Zfp768, Nek2, Gm16044,
Prxl2c, Id3, Septin8, Tnfsf8, S100a11, Gm5148, Igkv2-112, Gm15937, Dpm3, Csnk1g3, Zfp629, Neurod4, H2ac12, Cd300c2, Spaca9, Tent5a, Cyp4f18, Tnfaip2, Ctcf, Cd5l, Sec61g-ps2, Mylip, S1pr4, Sirpb1a, Atp5if1,
Map3k13, Gm6611, Fau, Bhlhe41, Cdkn1b, Lrrc8d, Micu3, Rpl27a, Efemp2, Stk38, Rnf187, Igkv9-120, Gmfg, E130116L18Rik, Rap2b, Zfp874b, RP23-355I5.2, Gpr19, Smpdl3b, Top6bl, Il1r2, Igkv8-16, Slc30a2, Nfic, H1f4,
Cyp2d22, Cfb, Rpl36a, Sirpb1c, Nfe2, Rnf125, Rpl27, Setdb2, Nrm, Nphs1, Cenpa, S100b, Kctd18, Rdh12, Rcor3, Sh3glb1, H1f1, Atp10a, Tcf7, Add2, Zbtb38, Tbc1d15, Mmp24, Rps27, Tcte2,
Ccpg1, Cep290, P2ry10b, Krtcap2, Frmd6, Klrb1, H2ac20, Tmem263, Il5ra, Sorcs2, Alcam, Rpl39, Ubl5, Ighv1-54, Rpl37rt, 2300009A05Rik, Tomm7, Ces2g, Bnip3l, Icam2, Ighv14-2, Arhgef39, Pltp, Hmgb3, Spn,
Gm15725, Sec61g, Nr1d2, Bet1l, Itga6, Mfap1a, Tcp11l2, Txnip, Epop, Ighv8-5, S1pr1, Gm16867, Tprg1l, Uqcc5, Kyat1, Fxyd5, Zmynd11, Cfh, Rpl21, Gpsm2, Cst3, Faxc, Gspt2, Ighv1-72, Pik3ip1,
Vsir, Susd3, Mgst3, Klf11, Gm11847, Atp5mg, Gpr155, Ca2, Pet100, Xpa, Tnfsf13, Pld1, Tmem176b, B3gat2, Fam177a, Pdia2, Rpl31, Arhgap23, Smagp, Hmgn2-ps, Rpl34, Map1lc3a, Fcgr1, Ddah2, Cebpg

Down-regulated or lower (250):
Abcb1a, Abcg3, Abra, AC125149.4, Acap1, Acot7, Acsf2, Actg1, Alms1, Ankrd52, Apol9b, Asb2, Rad54l, AW011738, Axl, Bak1, Basp1, BC035044, BC037034, Bcl6, Bfsp2, Bhlhb9, Bhlhe40, Bltp3b, Bzw2,
Cacna2d4, Calhm6, Ccnh, Ccr5, Ccr6, Cd160, Cd22, Cd3e, Cd69, Cd72, Cd83, Cdh13, Cdh5, Cdk5r1, Ceacam2, Celsr2, Cfp, Chad, Chst1, Ciita, Clec18a, Cmya5, Cnr2, Copg2, Coro1b,
Cotl1, Cpap, Crtc1, Csf1, Ctso, Cubn, Cx3cl1, Cyp51, Dbndd1, Cr2, Dennd2d, Dennd4a, Dhcr7, Dmwd, Dph5, Dstn, Dtx1, Dusp6, Dync2i1, Edaradd, Eif4a-ps4, Elmo1, Emid1, Erp44, Fancm,
Fcer2a, Fcrl1, Ffar2, Fgr, Fhdc1, Flt3, Fmnl3, Gadd45g, Gbp10, Gbp4, Gbp9, Gins2, Gm10182, Gm11474, Gm12403, Gm13207, Gm13238, Gm17194, Gm17828, Gm4294, Gm45140, Gm4971, Gm6039, Gml, Gpr21,
Grm6, Gsn, Gvin2, H2ac11, Hdac11, Hs3st1, Hspa1a, I830077J02Rik, Icam1, Icos, Icosl, Idi1, Ifi47, Ighv1-58, Ighv1-73, Ighv1-80, Ighv1-84, Ighv11-2, Ighv3-6, Ighv9-1, Igkv1-122, Igkv12-41, Igkv13-85, Igkv14-130, Igkv3-1,
Igkv4-75, Il4i1, Impg2, Insig1, Irag2, Irf1, Irgm1, Itk, Izumo1r, Klrk1, Lat, Lgr4, Lmln, Lrch1, Lrrk2, Lrtm3, Lta, Lynx1, Man2b2, Mapk6, Matk, Mef2b, Mfsd2a, Mthfd1, Mx2,
Mybbp1a, Myl4, Myof, Nedd4, Nfkbie, Noc4l, Myc, Npepl1, Nrep, Nudt19, Nxpe1-ps, Pacsin1, Pakap, Pag1, Pcp4, Pfkm, Pglyrp2, Pik3ap1, Pik3cg, Pla2g7, Plbd1, Plxna1, Plxnc1, Pnma1, Polm,
Polr3e, Ppa1, Ppl, Ptpn14, Pxdc1, Rab37, Rad54b, Ralgds, Rasgrp3, Rassf6, Rcn1, Rfc2, Rgl1, Rhox4b, Ring1, Rnf157, Rps6ka4, Rundc3b, S1pr2, S1pr3, Samsn1, Sema4b, Sema4d, Sema6d, Ska1,
Skap1, Slc25a18, Slc9a9, Slco4a1, Snai1, Soat1, Socs1, Sorbs2, Spag6l, Spred2, Sptbn5, Srpk3, St14, Stat1, Stum, Supv3l1, Susd1, Sytl1, Tbc1d30, Tgtp1, Tgtp2, Thnsl2, Thop1, Ticam1, Tlr3,
Tlr4, Tm6sf1, Tmem231, Tmem273, Tnf, Tnfaip8, Tnfrsf21, Tox, Lcp1, Tpk1, Trim45, Tsr1, Tubb6, Ube2frt, Ublcp1, Ulk4, Vasp, Wnt10a, Zap70, Zc3h12c, Zc3h12d, Zfp1004, Zfp696, Zfp987, Zscan18
